Gene list: Vitamin D Airway (Smooth muscle) GSE58434
Species: Homo sapiens
Database: Enrichr library RNA-Seq Disease Gene and Drug Signatures from GEO
Study: GSE58434
Set type: genes differentially expressed between conditions of a GEO RNA-seq study
Resource: http://www.ncbi.nlm.nih.gov/geo/

Up-regulated or higher (712):
DNMBP SSC5D RPL31 RIPOR3 INMT MELTF TNXB STEAP2 TIMP1 TMEM119 SLC1A1 AP000769 AHSA2P ABI3BP HSPA1B RPL8 RPL18A SULF2 PTN CYP3A7 RPS23 MT-ND4L RASL12 LTBP3 GPC6
SBNO2 LAMA4 ADAM12 SLC38A2 SPTAN1 APP SOD3 TUBA1A MME RGCC ADGRE5 RARA MTND1P23 IGF2 PABPN1 TNS2 APLN JMY EEPD1 CDH13 BMP4 C1S PGD OSR2 SERPINB6
MRC2 MARS1 GOLGA8B GINM1 GAS6 PGLS IDUA RSPO1 PFKFB3 GRK5 CD81 COL18A1 MT-ND6 APBB1IP OSR1 ITPR1 CHI3L1 SLIT3 ZFHX3 NBL1 PLXNB1 MZT2B ELL2 RBPMS NINJ1
GDPD5 ZNF395 MAST2 CDK5RAP3 RPL34 PGK1 COL6A1 TSKU WDR6 MFAP5 PKD1 MAN2B1 EDNRB HSPG2 SBSN DDIT3 AKNA ATF5 COL3A1 SGK1 GPCPD1 HUWE1 MTRNR2L12 SMPDL3A FGF23
PTCH1 ARL4C SIX1 MTCO1P12 FAU RP11-325O24 PDGFRL NOTCH2 PGGHG AK1 FKBP8 ANTXR2 RPS20 CTSK AEBP1 SCARA3 SLC4A7 RPL21 FST FSTL3 ADAMTS15 ZEB1 CFD RHOJ RPLP2
NPC1 FTH1 PLEKHA4 CMKLR2 DHCR24 RNF24 VDR RPL41 NADSYN1 NIBAN1 VPS28 MEDAG PCOLCE PLAT RAB34 C12orf75 OGN AMOTL2 MARCKS GOLM1 MSC WSB1 CTHRC1 ABCA9 CD248
RPL38 ACADVL FADS1 GPNMB ABLIM1 NLRP1 TIMP2 CIRBP TSPAN9 CD82 SH3BGRL3 SNRNP70 CNPPD1 TMEM259 EMILIN1 SH3GLB2 EDF1 NUPR1 SIRPA TTC7A ADM LGALS3 SFRP2 CCN5 NXN
DPP7 FBXL7 LDLR MMP2 TMSB4X KDSR BCAT1 APPL2 YPEL3 SOX4 COL16A1 RGMA FBLN2 CST3 CTSF MT-CO1 DDX17 EEA1 PMP22 JTB ACVR1B CLEC3B SLC38A10 TSPAN4 SERPINF1
MAN2C1 RPL3 SPTBN1 RPS3A SLC1A3 HSPA5 CLIC6 IGFBP3 MXI1 GBA1 LAMTOR4 PPIB PDLIM2 UTRN PPP1R12C PLCG1 RNF146 SYT7 SREBF1 VAMP5 LUC7L3 IGFBP6 OS9 PDZRN3 TXN
ARLN ZNF436 EFNB2 RPL37A TYSND1 RSRP1 TXNIP LRIG3 KCND3 WEE1 TMSB10 HMOX1 AVPI1 IFFO1 DPP4 COL5A1 SCD EIF3K AKR1C3 IFITM3 RPS28 PTGDS GEM FADS2 SPNS1
SFRP4 VPS13A CEBPB BBLN TNS1 SRRM2 FAM20A NTN1 PYGL CRLF1 RPL32 EGLN2 DDX39B CCDC85B GPR153 VEGFA BOC SLC25A25 FAM110B MT-CO3 ATP1A2 TNFRSF21 NENF PTK7 EIF3G
TXNDC11 RPL26 PTGIS ELOB SIPA1L2 P4HA1 HSD17B11 LRRC8A SORBS3 FAM193B COL14A1 DPYSL3 ZFP36 XPOT VMP1 RARRES2 DDIT4 NDUFA13 MT-ND2 SLITRK6 SELENOM CYBA TKT MFSD6 NDUFC2
RAB8B RPS16 ARL15 RPL18 GSTP1 PLTP CDC42EP2 SERF2 ISLR BAG1 SH3PXD2B BSG EEF1D ROM1 LAMB1 MEIS1 MTRNR2L1 LAMA2 SNX33 TIMP3 RDH10 DCAF11 TGM2 FBN1 FAXDC2
MN1 XPNPEP2 SLC1A5 CPE NUDT4 THSD4 CYP24A1 FTL SNRPD2 LRRK2 ADAMTS2 AOX1 ZNF385A RAMP1 CTSD UQCRB MAN1A1 ARL2 IGFBP4 EBF1 RPS5 RHOU RPS27 MT-ND1 RPL9P8
MDK PPL SERINC2 SCARA5 NDUFA11 H2AJ ZNF703 NDRG1 NFATC4 GYPC FUS C4orf46 ASAP3 DMKN C4A IGF1R CPXM2 REX1BD VSIR PNISR GRAMD4 EML3 PODN PFKL GPX3
WLS IDH1 RPS15 HMCN1 LENG8 RPL24 FMOD ACTN4 SEMA3C CLMN CTSA LY6E IDH2 CAPZB ITIH5 KLHL21 L3HYPDH ADD3 CYBRD1 RPL36 RPL13 TALDO1 CSMD2 MICALL2 ERO1A
ADAMTS10 HK2 GLG1 CRIP1 CDC42EP3 GYS1 PFDN5 FASN IGF1 CILP EGFL6 CNOT12 CD151 BICC1 B3GAT3 NHP2 RPS12 JUND RPS9 GPX1 GOLGA8A SPOCK1 GRIA1 SULF1 HDAC7
MT-CO2 TOMM7 RPS24 ADAM33 CLCF1 TCF4 SNX21 GPX4 HCFC1R1 FSTL1 IFI27L2 TRAF7 S100A13 RPL10 CPD ITPR3 OAF FDPS EPAS1 RPLP1 MTHFR SERPINA3 SARS1 SAR1A GADD45A
MAN1C1 LTBP4 GSN EFL1 RCC1L PDIA4 STC2 CXCL12 PDCD1LG2 STAT2 MMP14 SH3BP5 C1R NID1 CRABP2 TM4SF1 SERPINB1 ABCA8 FCGRT RPL35A BCL6 CBLN3 LRRC75B CCN4 ST6GALNAC6
CALR MT-ND4 NUMA1 TRIR PROS1 WASHC2A HSP90B1 COL6A3 CD99 NXF1 KCTD20 PTMS SHC3 PNPLA2 GAB1 PRDX5 RAB3IL1 COL1A1 CEMIP LGALS3BP AC010970 IL1R1 BMP1 SESN2 CALCOCO1
COL6A2 FAM171A2 NOP53 LRP1 CA12 GIGYF1 PDLIM1 IGFLR1 DAZAP1 RPL28 ATP2B1 ADAMTS1 FASTK SERPING1 MESD CPSF1 GUK1 RPL3P4 CTDSP2 GDF10 NBPF14 SCPEP1 MFAP4 MAP3K12 RPS4X
SSR4 TWIST2 ARNT2 TPT1 GUCY1B1 DPYSL2 DPT METRNL KLF4 CLK1 AKR7A2 TGFB3 MAMDC2 ELN MXRA8 CREG1 GJA1 FOSL2 EIF3CL CDK4 SRGAP1 MIGA2 SYNPO MBD6 NID2
RPS19 ADGRA2 S100A6 RPL37 TCF7L2 AKR1B1 H6PD UNC5B RPL13A RPL29 GOPC RPL11 CTSL PRG4 MCRIP1 CHI3L2 GPC3 PCSK2 FBLN1 RPS28P7 UBA52 PI16 GLIS2 MTATP6P1 SEMA3B
ATP5F1E APOD ZEB2 AOC3 TCIRG1 AKR1C1 EGFR CHD3 B4GALT1 SREBF2 PRNP FAM20C CES1 COL15A1 MT-ATP8 PRELP RPS8 RPS25 MTRNR2L8 INSIG1 SPRY1 SIX4 NPIPA1 PABPC1 GABARAP
POLR2L RPL19 PLAC9 DNM1 AP2S1 IVNS1ABP OGT ARHGEF25 NPDC1 ITGB5 MT-CYB CEBPD HSPA9 PLCD3 MT-ND3 CORO6 PTOV1 QSOX1 CD302 SLC3A2 SESTD1 PSAP ITGA11 HTRA1 CAPNS1
HTRA3 TRANK1 FIS1 CD68 FZD1 ARHGEF2 STAT3 ITGB8 SLC7A6 G0S2 FLRT2 MT-ND5 RPL39 AKAP12 PLEKHG2 COL5A3 SDK1 CLU EVA1B YARS1 COX4I1 RTRAF RPL23A TMEM45A PPP2R3A
CPZ MGP JDP2 ISCU ALPL RHOT2 TRIB3 UBC VGLL3 MAF GRN ARFGAP1 ADGRD1 HSD11B1 VEGFD CYP1B1 MUC1 RPL7 EHBP1L1 EVL THBS2 LMOD1 RPS11 RPL35 LTBP2
CRTC1 MAT2A PREB PLXND1 SERPINE2 ABCC1 C12orf57 TRAM2 RPS17 ANTXR1 G6PD SVEP1 RABAC1 FAIM2 VEGFB ATP5F1D AARS1 NAGLU RPL10A RASSF4 MXRA5 ABCA6 TAGLN2 TTLL3 CCNL2
RPS10 WASH5P LYNX1 LAMC1 EPHX1 ARL6IP4 RPS6KA2 VASN PGM5 TM7SF2 AKR1C2 MT-ATP6

Down-regulated or lower (663):
ABCA1, ABL1, AC013461, ACAN, ACSL4, ACTA2, ACTB, ACTG1, ACTN1, ACTR2, ACTR3, ADAM9, ADD1, ADGRA2, ADH1B, ADH5, AGRN, AHNAK, AIDA, AKR1B1, AKR1C1, ALCAM, ALDOA, ANGPTL2, ANKRD13A,
ANO6, ANPEP, ANXA1, ANXA11, ANXA2, ANXA5, ANXA6, AP2A1, AP2B1, AP2M1, APLP2, APOE, APOL1, ARF1, ARF4, ARHGAP21, ARHGAP23, ARHGDIA, ARHGEF12, ARID5B, ARL6IP5, ARPC1B, ARPC2, ASAP1, ASPH,
ASS1, ATP13A3, ATP2A2, ATP2B4, ATP5F1A, ATP5F1B, ATP8B1, AXL, B2M, BASP1, BCL9L, BDKRB2, BEX3, BGN, BLTP2, BNIP3, BNIP3L, BSG, C14orf132, C1orf198, C3, CALD1, CALM1, CALM2, CALM3,
CALR, CALU, CAMK2D, CAMK2N1, CANX, CAP1, CAPN2, CAPRIN1, CAPZA1, CAST, CAV1, CAVIN1, CCDC50, CCDC80, CCL2, CCN1, CCN2, CCND1, CCNG1, CD164, CD44, CD59, CD63, CD9, CD99,
CDC42, CDC50A, CDH11, CDK2AP1, CDKN1A, CDV3, CELF2, CERCAM, CFB, CFH, CFL1, CHN1, CHPF, CHPF2, CKAP4, CLDN11, CLIC1, CLIC4, CLMP, CLSTN1, CLTC, CNN2, CNN3, CNTNAP1, COL12A1,
COL15A1, COL1A2, COL4A1, COL4A2, COL5A1, COL5A2, COL6A3, COL8A1, COLEC12, COPA, COPB1, COPB2, CORO1C, COTL1, CPE, CRIM1, CRTAP, CSDE1, CSNK1A1, CSRP1, CTNNA1, CTSB, CTSC, CTTN, CYB5R3,
CYBRD1, CYTH3, DAB2, DAP, DCN, DCTN1, DDAH1, DDB1, DDOST, DDR2, DDX3X, DDX5, DEPP1, DKK3, DLC1, DRAM1, DSEL, DST, DSTN, DUSP1, DYNC1H1, DYNC1LI2, ECM1, EDIL3, EEF1A1,
EEF1B2, EEF1G, EEF2, EFEMP1, EFEMP2, EGR1, EHBP1, EHD2, EIF1, EIF3A, EIF3E, EIF4A1, EIF4B, EIF4G1, EIF4G2, EIF4H, EIF5A, ELN, EML1, EMP1, ENAH, ENG, ENO1, EPB41L2, ERGIC1,
ESYT2, EXT1, F2R, F2RL2, F3, FAM107B, FARP1, FAT1, FBLN5, FBN2, FERMT2, FGF7, FGFR1, FHL1, FHL2, FIBIN, FILIP1L, FKBP10, FKBP1A, FKBP9, FLNA, FLNC, FMOD, FOS, FOXF2,
FRMD6, FSCN1, FSTL1, FTL, GABARAPL1, GALNT10, GALNT15, GALNT2, GAPDH, GBE1, GLS, GNA12, GNAI2, GNAS, GNB1, GNG12, GNS, GPC1, GREM1, GTF2I, HADHA, HAPLN1, HDLBP, HECTD1, HEG1,
HGF, HGSNAT, HLA-A, HLA-B, HLA-C, HLA-E, HMGA1, HNRNPA1, HNRNPA2B1, HNRNPC, HNRNPK, HP1BP3, HSP90AA1, HSP90AB1, HSPA5, HSPA8, HSPB1, HSPB6, IER2, IER3, IFITM3, IGF2R, IGFBP5, IGFBP7, IGSF10,
IL1R1, IL6ST, IPO7, IQGAP1, IRAG1, ITGA5, ITGA7, ITGAV, ITGB1, ITGB5, ITGBL1, ITIH5, ITM2B, ITM2C, ITPRID2, JAK1, JUNB, KANK2, KCTD10, KCTD12, KDELR1, KDELR2, KIF13A, KIF1C, KIF5B,
KIRREL1, KITLG, KLF6, KPNB1, KTN1, LAMC1, LAMP1, LAMP2, LAPTM4A, LASP1, LATS2, LAYN, LBH, LDHA, LDHB, LGALS1, LIMA1, LITAF, LMNA, LMO7, LOX, LOXL1, LOXL2, LRP10, LRRC32,
LTBP1, LUM, LY6E, MACF1, MAGED1, MAP1A, MAP1LC3B, MAP2K3, MAP4, MAP4K4, MAPK1, MAPKAP1, MASP1, MBNL1, MCFD2, MFGE8, MGAT4B, MGAT5, MGLL, MGST1, MICAL2, MME, MMP1, MMP14, MMP3,
MORF4L1, MOXD1, MPRIP, MPZL1, MSN, MSRB3, MT2A, MTPN, MTSS2, MVP, MXRA7, MYADM, MYH10, MYH9, MYL12A, MYL12B, MYL6, MYL9, MYLK, MYO10, MYO1B, MYO1C, MYO1D, MYOF, NAMPT,
NAP1L1, NAV1, NBR1, NCKAP1, NCOA4, NDST1, NEK7, NFASC, NFIX, NIBAN2, NID1, NIPAL3, NME2, NONO, NOTCH3, NPC2, NPM1, NQO1, NR2F1, NR2F2, NREP, NRP1, NT5E, NTN4, NUCKS1,
NUCLEOLIN, OAZ1, OPTN, OSBPL8, OSMR, P4HA2, P4HB, PABPC4, PALLD, PALM2AKAP2, PAM, PAMR1, PAPSS2, PARVA, PCBP2, PCDH18, PCDHGC3, PCSK7, PCYOX1, PDE4DIP, PDE5A, PDGFRA, PDGFRB, PDIA3, PEA15,
PEAK1, PEBP1, PERP, PFN1, PGAM1, PGK1, PGRMC2, PHLDA1, PIEZO1, PKM, PLAU, PLD3, PLEC, PLOD1, PLOD2, PLPP3, PLS3, PLXNB2, PLXNC1, POLR2L, POSTN, PPDPF, PPIA, PPL, PPP1R3C,
PPP2R1A, PRDX1, PRDX6, PRELP, PRKAR1A, PRKCA, PRSS12, PRSS23, PSG4, PSG5, PSMD2, PTK7, PTPN11, PTTG1IP, PXDN, QSOX1, RAB3B, RAB7A, RAC1, RACK1, RAD23B, RAI14, RAN, RANGAP1, RAP1B,
RBFOX2, RBPJ, RCAN1, RCN1, RCN3, RECK, RGMB, RHOA, RHOB, RHOBTB3, RHOC, RND3, RNH1, RPL10, RPL12, RPL13A, RPL14, RPL15, RPL17, RPL21, RPL23, RPL27, RPL27A, RPL28, RPL3,
RPL30, RPL37A, RPL4, RPL41, RPL5, RPL6, RPL7, RPL7A, RPL8, RPL9, RPLP0, RPLP1, RPN2, RPS14, RPS15A, RPS17, RPS18, RPS2, RPS26, RPS27A, RPS28, RPS3, RPS6, RPS7, RPSA,
RRAS2, RRBP1, RTL8C, RTN4, S100A10, S100A11, S100A4, S100A6, S1PR3, SASH1, SCARB2, SCN9A, SCRN1, SDC3, SDC4, SDCBP, SEC22B, SEC23A, SEC31A, SEC61A1, SELENOP, SERF2, SERINC1, SERPINE1, SERPINH1,
SESN3, SFRP1, SGCD, SH3BGRL3, SH3BP4, SH3D19, SH3PXD2A, SHC1, SLC25A3, SLC25A6, SLC44A1, SLC44A2, SLC9D1, SLFN5, SMAD3, SMURF2, SND1, SNX18, SNX9, SOCS3, SOD2, SPARC, SPON2, SQSTM1, ST13,
STAT1, SURF4, SVEP1, SYNPO, SZRD1, TACC1, TAGLN, TAGLN2, TAPBP, TAX1BP3, TBC1D2B, TEAD1, TFPI, TFRC, TGFBI, TGOLN2, THBS1, THY1, TIMP1, TKT, TLE5, TLN1, TM9SF3, TMBIM1, TMBIM6,
TMED2, TMED9, TMEM123, TMEM47, TMSB10, TNC, TNFAIP2, TNFRSF11B, TNFRSF19, TNPO1, TNRC18, TNS1, TNS3, TPI1, TPM1, TPM2, TPM3, TPM4, TRAM1, TRAM2, TRIM8, TRIO, TTC3, TTYH3, TUBA1A,
TUBA1B, TUBA1C, TUBB, TUBB4B, TUBB6, TWSG1, TXN, TXNDC5, TXNIP, TXNRD1, UACA, UBB, UBC, UBE2D3, UBE2H, UCHL1, USP22, USP53, VAT1, VCL, VCP, VIM, WDR1, WNT5A, YAP1,
YBX1, YWHAB, YWHAE, YWHAQ, YWHAZ, ZC3H7B, ZCCHC24, ZFAND5, ZFP36L1, ZFP36L2, ZMAT3, ZNF106, ZYX
